Set: CRCGN008_HEPG2_24H:A19
Species: Homo sapiens
Database: Harmonizome dataset Carcinogenome Chemical Perturbation Carcinogenicity Signatures
Description: diethyltoluamide 39.6 um perturbation at 24 h in HEPG2 (Carcinogenome)
Set type: small molecule perturbation
Association: gene-small molecule perturbation associations by differential expression of gene following small molecule perturbation
Measurement: gene expression by L1000 assay

Increased expression (51):
NOTCH1, ADRB2, INPP4B, P4HTM, MEF2C, LOC122526780, CBR3, IKZF1, HLA-DRA, KDM5A, CCDC85B, HOXA10, IDE, NOSIP, CHN1, EGF, H2BC12, MAP7, CYCS, ANO1, HOXA10-HOXA9, PFKL, NPDC1, TIAM1, LPAR2,
TBP, PWP2, JADE2, JUN, SNX7, EPHA3, HGS, PTK2, ZNF589, CNNM3, PMS1, PFKP, DDX17, AAMP, CCT7, SS18L1, F13A1, PRPF6, DCUN1D4, MFHAS1, CDK6, PHF10, ZC3H11B, SLC4A2, ESF1,
SLC37A1

Decreased expression (59):
CD320, LDHD, ZNF586, PCCB, HERPUD1, TCTN1, USP6NL, TLE1, HMGCS1, PRPF4, CCNB2, OXA1L, FOS, SNX11, SDHAF3, GRK1, FBXL12, TMEM164, CRIPT, THAP3, MRPL48, ALDH1A1, ANKRD10, RBM34, SLC28A1,
ZNF426, CCNB1, SSTR1, IFT22, ZNF134, ZNF324B, AGRP, RNF5, RNF2, NKIRAS2, COG7, KRT76, MTA2, EIF4EBP1, LMAN2L, SYNDIG1, WDR70, GATAD2A, ARMCX6, PMF1-BGLAP, SPACA9, ASTN2, MRPS10, ZNF562, KANSL2,
ICAM3, DGKH, EPCIP, GAP43, WDR83OS, LOC124900193, ZNF197, ZNF415, NKX6-1
